Organism: Homo sapiens
Source: Harmonizome dataset NIBR DRUG-seq U2OS MoA Box Gene Expression Profiles
Set type: drug perturbation
Association: gene-drug perturbation associations by differential expression of gene following drug perturbation
Measurement: gene expression by RNA-seq

Increased expression (1):
UXT

Set: AD-91-FZ23_0.01uM
Dose=0.01uM, Piracetam, AMPA Receptor Postiive Allosteric Modulators;Nootropic targeting GRIA1, GRIA2, GRIA3, GRIA4 (Novartis, 4843)
Link: https://pubchem.ncbi.nlm.nih.gov/compound/4843
